# CCL11

Organism: Homo sapiens
Source: Harmonizome dataset LINCS L1000 CMAP CRISPR Knockout Consensus Signatures
Set type: gene perturbation
Association: gene-gene associations by differential expression of gene A following perturbation of gene B
Measurement: gene expression by L1000 assay

chemokine (C-C motif) ligand 11. This antimicrobial gene is one of several chemokine genes clustered on the q-arm of chromosome 17. Chemokines form a superfamily of secreted proteins involved in immunoregulatory and inflammatory processes. The superfamily is divided into four subfamilies based on the arrangement of the N-terminal cysteine residues of the mature peptide. This chemokine, a member of the CC subfamily, displays chemotactic activity for eosinophils, but not mononuclear cells or neutrophils. This eosinophil-specific chemokine is thought to be involved in eosinophilic inflammatory diseases such as atopic dermatitis, allergic rhinitis, asthma and parasitic infections. [provided by RefSeq, Sep 2014] (NCBI Entrez Gene Database, 6356)

Increased expression (250):
SSBP2 FLRT3 MX1 THBS2 NVL S100A2 HMGCS1 SPRR1B TMEM45A MX2 KRT6A IFIT1 CHST15 HSPB1 RGS5 F2RL1 DEFB1 GNAS CP HOXC6 GAB2 MFAP5 AEBP1 S100A14 ANPEP
S100A8 TMPRSS4 INAVA PTGIS CXCL14 DEGS1 TWIST1 EMP1 PDGFC KRT6B CD14 BPHL CTSZ PCOLCE AHNAK2 ADGRL2 ALB COL3A1 KLF6 DCN SDC2 CNPY3 XPO7 SFN COL16A1
HSPA6 DAPK1 PEG10 PELI1 CPT1A GCH1 TCP1 IFI44 SLC7A7 MAL BST2 LAMP5 TLR4 SERPINB5 MACROH2A1 KRT14 SPRR1A LRRFIP1 MRPL18 AKAP8 LOXL1 TUBB2B CRABP2 AOPEP COMP
FCGR2A PEG3 ASPN MXRA5 CALML3 CLTB SERPINB2 PNMA8A HSPA1A ACVR1B INHBA BLNK LAMB3 COL10A1 ARHGAP29 FN1 SLIT2 SGCE SELENOP HOXC10 SLPI CHD4 OAS3 DUSP7 F13A1
SPON1 ADAMTS1 C5AR1 TPPP3 L1CAM LAMB1 NSG1 WDR7 RIPK4 STK24 AHNAK SYNE3 TFPI2 NREP TIMM17B CD93 ZNF423 PPP1R14B ZFPM2 ZC2HC1A CFH CDA MIR22HG ITGBL1 ZBED2
ZFHX4 DPYD EFNA1 FBLN2 KCTD12 S100A9 TM4SF1 VCAN SCNN1A KLF5 IMPA2 HOXB2 MYRF NPTX2 APOA1 PDGFRL MAFB CILP VNN1 MGP ROCK1 KLK7 TMEM176B C7 TAP1
PPP4R1 DPYSL2 SCGB2A1 CFB LGALS4 PDE10A BICC1 COBLL1 CXCL10 PPFIBP1 LAMA2 AKR1C2 STK3 MYH10 CMAHP ELK3 COL5A2 FUT8 SH3TC1 SCG5 EMX2 ZDHHC11 ITSN1 TRMT112 KLK10
SKIC2 HOXB6 OXA1L COLEC11 KRT16 DSC2 SF3B2 AQP3 MN1 GUK1 FGL1 FGL2 DDX21 HDGF PDGFRA NEAT1 SPINK1 FBN2 MBD2 OAS1 KLK5 ISLR ASS1 THY1 ACAT2
SPRR2B DBN1 SLC20A1 NINL AOX1 DCLK1 SERPINA5 DSG1 SLC22A1 DPYSL3 OGDHL ERBB3 DSE PERP MLF1 PBX3 RAPGEF5 FBXW7 PER1 FRMD4B DIPK1A CEACAM5 BANP ETS2 CRP
CD55 FUT1 HNRNPDL PLBD1 IRAK3 PPL POLR2D THBS1 PTPN3 WDR26 HSPA4L AKR1B10 CHRNA3 PPIG TBXAS1 OLFML1 VIM LY6E BHMT2 SETBP1 TYMS ANKRD11 PIEZO2 EIF6 COLEC12

Decreased expression (250):
LTF, CHAC1, TMEM158, CXCL13, TARP, CST7, IKBKE, SLC5A6, NKG7, MMP12, MYBPC1, FABP7, CHI3L1, GPM6B, CHI3L2, SLC2A5, FBXO11, CTSW, LXN, GZMA, NIBAN1, TGM2, PADI2, TNC, TNFSF10,
OLFM4, TRIB2, COG7, CAPG, AKAP7, NTS, STXBP2, BCL2A1, PPM1H, MSMB, TFF3, IGFBP4, SORD, LITAF, TIMM22, PIP5K1B, RRAGA, SLC15A2, ADO, MXRA7, SLC6A8, XYLT1, MYBL1, FIS1, GALNT3,
CPA3, GABRP, ATP8A1, ITK, HPGD, LBH, MS4A3, NEFH, SPOCK1, TKTL1, TSPAN7, NDRG2, AQP4, PARM1, PRG2, KLRB1, GNA11, RGS1, TRMT2B, ELAPOR1, CCL5, FXYD3, PIK3R1, LMOD1, PLOD2,
CLCN3, TARBP1, CAV1, SCD, RNF167, SORBS2, PDE8B, MPO, WFDC1, CD48, GZMK, MS4A1, BAMBI, TSPAN13, JCHAIN, APOBEC3B, CDC42EP4, AZGP1, BANK1, ECHDC2, TENT5C, GNLY, NES, CTNNA2, MLPH,
COCH, GRIA2, PAGE4, TTN, ZBTB18, CHRDL1, KLRK1, CD59, SIDT1, PRF1, CAMK2N1, CD177, PKIG, ARL4A, KLK2, CSRP3, ASNS, GALNT12, XCL1, LGALS3, COBL, SLC26A3, G6PD, GALC, S100P,
PDE4B, TMPRSS2, CCL4, HEPH, PSPH, GPR18, TPD52L1, STC2, C1orf54, GJA1, ACTA1, GZMB, CD38, RCAN1, GSAP, PIR, CD320, TBX2, AGT, CD3E, CRYBG1, MMP7, GYPC, SLC22A5, TGFB1,
TNIK, NMB, TLK2, GPD1L, KCNMB1, PYCARD, GOLGA8A, TCTA, CDH3, IRS2, CD247, TMEM106B, ACTN1, MAD2L1, LPCAT1, CCR7, SLC6A14, KRT81, BTG1, STAT4, MRTFB, KLK3, BCAS3, P2RY14, PRR5,
CITED2, GALNT7, GGT1, ITGA7, ANXA2, ATP8B4, SCAMP4, APOC2, AMD1, OFD1, ACP3, IFNG, RARRES1, IL7R, DHRS11, DEFA4, PTCH1, TMEM268, TRH, TBX3, HPGDS, GREB1, RUNX3, RNASE3, PTPN4,
CADPS2, EDEM3, NUDT4, BASP1, FAXDC2, CITED1, ZNF652, KCTD13, MAP3K5, GPI, BDNF, GFAP, SNRPD2, BTBD2, TSPO, CCK, DGKZ, PIGR, CA8, PLVAP, NEK2, IER2, SMURF2, KCNJ16, COXFA4,
REG3A, C11orf21, AGR2, PITPNC1, PENK, ALDH9A1, CHN1, AHSP, DRC9, CAPN6, CHKB, IL2RG, ENPP4, ALOX5AP, DEFA5, SH3YL1, LGALS1, FLNA, MXI1, SCARA3, SALL1, MICAL2, EIF2D, UQCR11, CACNA1A

Link: https://ncbi.nlm.nih.gov/gene/6356
